Organism: Homo sapiens
Source: Harmonizome dataset NIBR DRUG-seq U2OS MoA Box Gene Expression Profiles
Set type: drug perturbation
Association: gene-drug perturbation associations by differential expression of gene following drug perturbation
Measurement: gene expression by RNA-seq

Increased expression (12):
ACTR1A, BUD31, PPDPF, FBXW5, UCK2, AEBP1, LAS1L, CBX1, CST3, KEAP1, SF3B6, TNNI3

Decreased expression (8):
MKRN2, ARL6IP1, NSF, BANF1, SLC25A5, SEC61B, CCDC34, ATP6V1A

Gene set: AD-16-OE34_0.1uM
Dose=0.1uM, Octopamine (Novartis, 4581)
Link: https://pubchem.ncbi.nlm.nih.gov/compound/4581
